Organism: Homo sapiens
Source: Enrichr library LINCS L1000 Chem Pert
Set type: genes differentially expressed after treatment with a drug or compound
Resource: https://clue.io/

Up-regulated or higher (58):
- AASS (aminoadipate-semialdehyde synthase)
- ACSBG1 (acyl-CoA synthetase bubblegum family member 1)
- ADAM18 (ADAM metallopeptidase domain 18)
- ANAPC5 (anaphase promoting complex subunit 5)
- ANGPT2 (angiopoietin 2)
- AP2B1 (adaptor related protein complex 2 subunit beta 1)
- APOA1 (apolipoprotein A1)
- APOE (apolipoprotein E)
- ARF6 (ARF GTPase 6)
- ATP2A3 (ATPase sarcoplasmic/endoplasmic reticulum Ca2+ transporting 3)
- ATXN2L (ataxin 2 like)
- BABAM2 (BRISC and BRCA1 A complex member 2)
- C6orf62 (chromosome 6 open reading frame 62)
- CBLB (Cbl proto-oncogene B)
- CCDC90B (coiled-coil domain containing 90B)
- CCL17 (C-C motif chemokine ligand 17)
- CDC14A (cell division cycle 14A)
- CDK10 (cyclin dependent kinase 10)
- CDK13 (cyclin dependent kinase 13)
- CEP57 (centrosomal protein 57)
- CTDP1 (CTD phosphatase 1)
- CTDSP1 (CTD small phosphatase 1)
- DBI (diazepam binding inhibitor, acyl-CoA binding protein)
- DCAF11 (DDB1 and CUL4 associated factor 11)
- DDX31 (DEAD-box helicase 31)
- DDX4 (DEAD-box helicase 4)
- DDX60 (DExD/H-box helicase 60)
- DICER1 (dicer 1, ribonuclease III)
- DNAJC6 (DnaJ heat shock protein family (Hsp40) member C6)
- ECEL1 (endothelin converting enzyme like 1)
- ERAP1 (endoplasmic reticulum aminopeptidase 1)
- ERBB3 (erb-b2 receptor tyrosine kinase 3)
- FAM120A (family with sequence similarity 120 member A)
- FBXO24 (F-box protein 24)
- FMO3 (flavin containing dimethylaniline monoxygenase 3)
- FN1 (fibronectin 1)
- GHR (growth hormone receptor)
- GNAS (GNAS complex locus)
- GP9 (glycoprotein IX platelet)
- HSPH1 (heat shock protein family H (Hsp110) member 1)
- IGHM (immunoglobulin heavy constant mu)
- JMJD7 (jumonji domain containing 7)
- KCND3 (potassium voltage-gated channel subfamily D member 3)
- KLHL20 (kelch like family member 20)
- LINC00588 (long independently transcribed non-coding RNA 588)
- MAP2K2 (mitogen-activated protein kinase kinase 2)
- MEIS3P1 (Meis homeobox 3 pseudogene 1)
- MTMR7 (myotubularin related protein 7)
- NBR1 (NBR1 autophagy cargo receptor)
- NCR3 (natural cytotoxicity triggering receptor 3)
- OSGIN1 (oxidative stress induced growth inhibitor 1)
- PMM2 (phosphomannomutase 2)
- RARB (retinoic acid receptor beta)
- RTN3 (reticulon 3)
- SNHG32 (small nucleolar RNA host gene 32)
- TFDP2 (transcription factor Dp-2)
- TMEM267 (transmembrane protein 267)
- WWC2 (WW and C2 domain containing 2)

Down-regulated or lower (33):
ITGB5 ALDH4A1 CD163 PRDX6 AKR1C1 TFDP1 CES2 CIAPIN1 AOX1 ITGA6 QTGAL IFNA2 NPC1 ADAMTS2 CFLAR EXOSC4 DPF2 GNG11 INTS9 AMACR LHFPL6 RENBP PHKG2 ALDH7A1 ITGA5
ENPP1 REX1BD APMAP CTRB2 CDC14B FRMPD4 MAPKBP1 BATF

Set: CPC006 HT29 24H-BRD-K00317371-10.0
